# Reticulated Platelets Prothrombotic Mrna-Seq GSE126446 1

Organism: Homo sapiens
Source: Enrichr library RNAseq Automatic GEO Signatures Human
Set type: genes differentially expressed between conditions of a GEO RNA-seq study

Up-regulated or higher (250):
ABHD17A, ABTB1, ACTN4, ADCY3, AFAP1, AGPAT1, AL513122.1, ALOX12, ANK1, ANKRD33B, ANXA11, ARAP1, ARHGAP45, ARHGDIA, ARID1A, ARRB1, ATP2A3, ATXN7L3, BAP1, BAZ2A, BCL2L1, BCR, BICD2, C1orf198, CAPN1,
CBX6, CCDC85B, CCM2, CCND3, CDKN1A, CDKN2D, CHD3, CHD4, CIC, CLIP2, CSK, CTDSP2, CTDSPL, CTIF, CTSD, DAG1, DGCR2, DIAPH1, DMWD, DNAH10OS, DNM1, DOK2, ECE1, EEF2, EFCAB14,
EFNB1, EGLN2, EHD1, EIF4G1, ENDOD1, ESAM, F2RL3, FBXW5, FERMT3, FHOD1, FKBP8, FLII, FLNA, FOXO3, FURIN, FYCO1, G6PD, GAS2L1, GATA2, GATAD2A, GLYR1, GNA15, GNAZ, GP6, GP9,
GPAT4, GPSM3, GPX1, GRK6, GTF3C1, GTPBP2, GUCD1, HCFC1, HDAC5, HECTD4, HK1, HLA-C, HLA-E, HTT, ICAM2, IDH2, ILK, INF2, INPPL1, IP6K1, IRAK2, ITGA2B, ITGB3, ITGB5, ITPKB,
ITPR1, KCNK6, KCTD20, KIAA0513, KSR1, LDLRAP1, LHFPL2, LMNA, LRP10, LY6G6E, LY6G6F, LYL1, MACF1, MADD, MAF1, MAGED2, MAN2A2, MAP1A, MAPKAPK2, MAVS, MBD6, MEF2D, MGAT4B, MGAT5, MIDEAS,
MINK1, MPL, MPRIP, MYH9, MYO1C, NBEAL2, NDST1, NFATC2, NFE2, NHERF1, NOL4L, NUMA1, OAZ1, ORAI2, P2RX1, PBX2, PCIF1, PDLIM7, PEAR1, PEDS1, PIAS4, PITPNM2, PLEKHO1, PLEKHO2, PLXNB3,
PNKD, PPP1R12C, PPP1R9B, PPP6R1, PRRC2A, PTBP1, PTCRA, PTGIR, PTK7, PTPRJ, PXDC1, PYGB, RAB1B, RASGRP2, RBM38, RCC2, RFLNB, RHOC, RILP, RNF10, RNPEPL1, RTN1, SDHA, SEC14L5, SELENON,
SELP, SEPTIN5, SGSM3, SH2B3, SH3TC2, SKI, SKOR2, SLA2, SLC10A3, SLC27A4, SLC35E2B, SLC38A12, SLC44A2, SMARCD2, SNN, SORT1, SPHK1, SPTB, SQSTM1, SSH1, STARD8, STIM1, STK40, SZRD1, TAL1,
TANGO2, TAOK2, TBC1D10B, TBC1D13, TBC1D20, TGFB1, THBS1, TJP2, TLN1, TMBIM1, TMCC2, TMEM63A, TNIP1, TNK2, TNS1, TNXB, TPST2, TSC22D4, TSPAN18, TSPAN33, TSPAN9, TTYH3, TUBA4A, UBA1, UBA7,
UBE2O, UBE3B, UBL4A, UBN1, UBR4, ULK1, UNC13D, UPF1, VCL, VCP, VWF, WASF2, WBP1L, WDR13, WDTC1, WNK1, XPNPEP1, XYLT2, ZBED4, ZBTB4, ZBTB7B, ZER1, ZFHX3, ZNFX1, ZZEF1

Down-regulated or lower (250):
AC090094.1, ACSL3, ACTR6, ACVR2A, ADAMTS6, AGGF1, AK6, AKAP7, AL356053.1, ANKHD1, ANKRD12, ARID4B, ATAD2, ATAD2B, ATP5MG, ATP9B, ATXN2, B2M, BAZ1A, BCAS4, BMAL2, BRCA1, BRWD1, BTBD9, C2CD5,
CCAR1, CCDC126, CCDC175, CCDC18, CCDC180, CCDC66, CCDC7, CCDC90B, CCDC91, CCNB1, CCT2, CCZ1, CDK8, CENPK, CEP135, CEP70, CHD1, CLASP2, CLK1, CLNS1A, CNTLN, CRCP, CSTF3, CTDSPL2, CUL2,
CUL5, CWC27, DCUN1D4, DDX21, DGKE, DNAI4, DNAJC2, DNAJC3, DNASE1, DYNLRB1, EEA1, EIF3J, EIF5B, EMC2, EPRS1, ERICH3, ESF1, EVI5, EXOC6B, FAIM, FAM120C, FAM13B, FAM185A, FANCL, FAR2P2,
FER, FGF23, FIP1L1, FKBP3, FNBP4, FRA10AC1, GDPGP1, GINS1, GPM6A, GTF2H2, HAT1, HAUS6, HNRNPM, HSPA4, IFT74, INTS2, IPO7, KIF14, KIF20B, KLHL8, KPNA5, KRTAP21-4P, LARP1B, LARP4, LCMT2,
LINS1, LRAT, LRCH3, LRRC37A3, LUC7L3, METAP2, METTL8, MIA2, MIER1, MLLT10, MORC1, MORC3, MT-ATP6, MT-ATP8, MT-CO2, MT-CYB, MT-ND1, MT-ND2, MT-ND3, MT-ND4, MTATP6P1, MTCO2P12, MTCO3P12, MTND1P23, MTND2P28,
MTRNR2L1, MTRNR2L11, MTRNR2L12, MTRNR2L3, MTRNR2L4, MTRNR2L7, MTRNR2L8, N4BP2L2, NAA16, NAA35, NCALD, NCAPG, NEK1, NEMF, NME7, NOP58, NRDE2, NSUN2, NUP107, NVL, OLA1, ORC5, OST4, OTUD4, PCCA,
PCMTD1, PHC3, PHF14, PHF21A, PIAS2, PICALM, PIK3C3, PITPNB, PKN2, PNN, POLR3G, PPA2, PPIG, PRRG1, PRRG3, PTCD3, PUS7, RAB18, RAB1A, RANBP17, RASA1, RBM33, RBM39, RBX1, REPS1,
RFC1, RGPD3, RGPD8, RHOBTB3, RIC8B, RMDN2, RNF168, RNF214, RP11-73M18.2, RP4-569D19.5, RPAP2, RPS6KA6, RSF1, RSRC1, RUFY2, SANBR, SCLT1, SCNM1, SEC62, SEC63, SENP6, SEPTIN7, SETDB2, SGK3, SH3BGRL,
SINHCAFP3, SIRT5, SKA3, SLAIN2, SLF1, SLTM, SMARCA5, SMC4, SNAPC1, SNRNP48, SNX14, SNX6, SOS2, SOX11, SPIDR, STK3, STRN3, SUCO, SWT1, TAF1D, TBC1D31, TFDP2, TIMMDC1, TIPIN, TLK2,
TMEFF1, TMEM131, TMSB4X, TOP2A, TRIM33, TRNT1, TTC13, UBAP2, UBE2K, UBE2Q2, UBXN7, UGGT2, USP1, USP45, USP48, USP8, VDAC1, WRN, ZC3H6, ZMYM4, ZNF26, ZNF292, ZNF302, ZNF438, ZNF638

Study: GSE126446
